# FOXI2

Organism: Homo sapiens
Source: CM4AI KOLF21J CRISPRi Gene Perturbation Atlas, Harmonizome

Up-regulated genes (186):
MLC1, TRIM67, TTC16, LIPA, PTPRU, RFX6, BHLHA9, F8A2, PF4V1, OPN5, MSMP, CDH19, H1-2, ATXN2L, APOC2, HNRNPL, KRTAP5-11, TMEM225B, C2orf92, IER5L, KRT86, TBPL2, AKR1B10, PSG8, BIN2,
NUTM2D, TM4SF5, ADCK1, NEU4, CHRD, ABCC11, GCM2, GIT1, MEIS1, OR2A14, OCM, GNAL, CSTA, RPEL1, RASD2, LRTM3, FOXRED2, TAL1, TRPM5, FOXN1, EXOC3L1, OR3A1, NXPE4, AIPL1, MPL,
TUBB1, GOLGA8N, ARHGAP21, THPO, EPHB3, EPM2A, TPBGL, PTPRH, LVRN, RCN2, HNF1B, CXorf65, YY2, RAB5A, FAM199X, APC2, ABCA12, PEAK3, VWC2, TRIM11, SCEL, CTAGE4, SDSL, ALDH3B2, FREY1,
SLC9A3, SMIM35, CD53, ACER1, PGAM4, STPG3, STEAP2, ISLR2, MAEL, PCDH8, TMEM176B, SHC1, KIAA0753, GIPC3, SGCA, TRABD2B, GK3, SERPINA1, BHLHE23, TPSB2, PRB1, MED20, HMX3, CAPSL, FCER2,
WFDC13, RPAP3, CA5A, IGFBP5, C2orf66, OVCH1, DES, VPS28, FBXO39, OR7D2, ROBO4, PLAC9, CCN5, GPT, NHS, ICAM2, SLC6A7, PDCD2L, GALNTL5, SAA4, SERPINB8, PTPN22, ABCA9, MAP3K5, MAB21L3,
PRR18, SOWAHB, PAX4, MTIF2, PAX7, PHC2, LIPC, GP1BB, ALG9, CASP8AP2, C1QL2, DPH2, NCF1, PNMA5, C2CD4B, NOG, CCER2, CD8B, PNLIPRP1, ATOH8, FAM240A, SOHLH1, CFB, RSPH10B2, TNS2,
MBD3L3, LMOD2, CDRT15L2, ZNF839, UGT2B7, RNF113B, NANOS3, CSNK2A2IP, ZNF623, STRA8, VPS39, SLC51B, INVS, CSAG1, TMPRSS6, PCDHA1, HSPB6, SOAT2, JRKL, GLO1, KLK7, VAMP2, BZW2, KCNK9, GTF3C4,
BTBD16, ACTR8, SYT15, TPTE, CCDC83, SLC7A11, DCST1, FAM187B, NDFIP2, CARD16, SPDYE9
